BRD-K32010074_-666_A375_6.0_h_10.0_um
Homo sapiens, Harmonizome dataset LINCS L1000 CMAP Signatures of Differentially Expressed Genes for Small Molecules

Set type: small molecule perturbation
Association: gene-small molecule associations by differential expression of gene following small molecule perturbation
Measurement: gene expression by L1000 assay

Increased expression (68):
- RELB (RELB proto-oncogene, NF-kB subunit)
- DUSP1 (dual specificity phosphatase 1)
- MYC (MYC proto-oncogene, bHLH transcription factor)
- HSPA6 (heat shock protein family A (Hsp70) member 6)
- TYMP (thymidine phosphorylase)
- ITGAM (integrin subunit alpha M)
- LST1 (leukocyte specific transcript 1)
- CHI3L2 (chitinase 3 like 2)
- AKAP12 (A-kinase anchoring protein 12)
- TCL1A (TCL1 family AKT coactivator A)
- CHIC2 (cysteine rich hydrophobic domain 2)
- INHBA (inhibin subunit beta A)
- IFI30 (IFI30 lysosomal thiol reductase)
- HMOX1 (heme oxygenase 1)
- ABCC1 (ATP binding cassette subfamily C member 1 (ABCC1 blood group))
- CEBPB (CCAAT enhancer binding protein beta)
- 1060P11.3
- CD55 (CD55 molecule (Cromer blood group))
- CD163 (CD163 molecule)
- EGR1 (early growth response 1)
- MAP1LC3B (microtubule associated protein 1 light chain 3 beta)
- ALOX5 (arachidonate 5-lipoxygenase)
- MAFB (MAF bZIP transcription factor B)
- RHOB (ras homolog family member B)
- ATF3 (activating transcription factor 3)
- FHL2 (four and a half LIM domains 2)
- DNAJB1 (DnaJ heat shock protein family (Hsp40) member B1)
- RGS2 (regulator of G protein signaling 2)
- S100A9 (S100 calcium binding protein A9)
- KCNK1 (potassium two pore domain channel subfamily K member 1)
- TXNRD1 (thioredoxin reductase 1)
- SFN (stratifin)
- S100A8 (S100 calcium binding protein A8)
- GPRC5A (G protein-coupled receptor class C group 5 member A)
- HSPA4L (heat shock protein family A (Hsp70) member 4 like)
- INSIG1 (insulin induced gene 1)
- HSPH1 (heat shock protein family H (Hsp110) member 1)
- SAT1 (spermidine/spermine N1-acetyltransferase 1)
- ETS1 (ETS proto-oncogene 1, transcription factor)
- CD24 (CD24 molecule)
- IL11 (interleukin 11)
- EMP2 (epithelial membrane protein 2)
- INPP1 (inositol polyphosphate-1-phosphatase)
- HCK (HCK proto-oncogene, Src family tyrosine kinase)
- IFRD1 (interferon related developmental regulator 1)
- LAMB3 (laminin subunit beta 3)
- PALLD (palladin, cytoskeletal associated protein)
- NPC1 (NPC intracellular cholesterol transporter 1)
- SLC39A14 (solute carrier family 39 member 14)
- HSPA1A (heat shock protein family A (Hsp70) member 1A)
- DNAJB2 (DnaJ heat shock protein family (Hsp40) member B2)
- BCAT1 (branched chain amino acid transaminase 1)
- CDKN1A (cyclin dependent kinase inhibitor 1A)
- HOMER1 (homer scaffold protein 1)
- FOSB (FosB proto-oncogene, AP-1 transcription factor subunit)
- JUNB (JunB proto-oncogene, AP-1 transcription factor subunit)
- SQSTM1 (sequestosome 1)
- APOC1 (apolipoprotein C1)
- CCN1 (cellular communication network factor 1)
- HMGCS1 (3-hydroxy-3-methylglutaryl-CoA synthase 1)
- CLU (clusterin)
- S100A2 (S100 calcium binding protein A2)
- PDLIM5 (PDZ and LIM domain 5)
- TUFT1 (tuftelin 1)
- HSPB1 (heat shock protein family B (small) member 1)
- FCN1 (ficolin 1)
- NCF2 (neutrophil cytosolic factor 2)
- SOD2 (superoxide dismutase 2)

Decreased expression (25):
- ADGRL4 (adhesion G protein-coupled receptor L4)
- AKAP7 (A-kinase anchoring protein 7)
- ALDH1A1 (aldehyde dehydrogenase 1 family member A1)
- AMIGO2 (adhesion molecule with Ig like domain 2)
- ARHGAP12 (Rho GTPase activating protein 12)
- CCNF (cyclin F)
- CD200 (CD200 molecule)
- CHGB (chromogranin B)
- COL5A2 (collagen type V alpha 2 chain)
- DLGAP5 (DLG associated protein 5)
- DNAJC12 (DnaJ heat shock protein family (Hsp40) member C12)
- EPHA3 (EPH receptor A3)
- ERBB3 (erb-b2 receptor tyrosine kinase 3)
- ERLIN2 (ER lipid raft associated 2)
- IGF1 (insulin like growth factor 1)
- NDN (necdin, MAGE family member)
- NID1 (nidogen 1)
- PLAAT4 (phospholipase A and acyltransferase 4)
- RARRES1 (retinoic acid receptor responder 1)
- RCAN2 (regulator of calcineurin 2)
- RGS5 (regulator of G protein signaling 5)
- SCGB2A1 (secretoglobin family 2A member 1)
- SCNN1A (sodium channel epithelial 1 subunit alpha)
- SELENOP (selenoprotein P)
- SLC26A2 (solute carrier family 26 member 2)
